Gene set: SULT1E1
Species: Homo sapiens
Database: Harmonizome dataset LINCS L1000 CMAP CRISPR Knockout Consensus Signatures
Description: sulfotransferase family 1E, estrogen-preferring, member 1. Sulfotransferase enzymes catalyze the sulfate conjugation of many hormones, neurotransmitters, drugs, and xenobiotic compounds. These cytosolic enzymes are different in their tissue distributions and substrate specificities. The gene structure (number and length of exons) is similar among family members. This gene encodes a protein that transfers a sulfo moiety to and from estrone, which may control levels of estrogen receptors. [provided by RefSeq, Jul 2008] (NCBI Entrez Gene Database, 6783)
Link: https://ncbi.nlm.nih.gov/gene/6783
Set type: gene perturbation
Association: gene-gene associations by differential expression of gene A following perturbation of gene B
Measurement: gene expression by L1000 assay

Increased expression (250):
GRB14 CHP1 ANO1 EIF5A PEG3 REEP1 GREB1 ADI1 ARPP19 PUF60 RUFY3 CX3CR1 TMSB15A IGF1 PXDN RB1 PBX3 ALDH1A2 PROM1 AK4 C9 ADAMTS5 APOA1 TSC22D2 CRIP1
PDZK1 IMPA2 NEFH EPCAM AZGP1 VNN1 ASRGL1 STEAP1 SCGB2A1 LGALS13 NPIPB3 GAB2 ACSL1 IFI6 SCUBE2 MAN2A1 PWP1 SERPINB9 SCGB2A2 PTGER3 NDN FCN1 RUNX1 INSR ALCAM
POLG2 EEF1A2 RUFY2 PTBP3 MSX1 FGF9 ACKR3 GOLT1B FNBP1 SMG1 APOB CLPX RYBP GUSBP3 BST2 CRK GPR37 EMX2 CALCA ESR1 ZW10 SBNO1 ALDH3B2 NUTF2 CA2
THBS1 SCGB1D2 ATP6V0A4 RAD23B NIP7 CCNB1 PITX3 KLK5 HAL GSTM3 KLK11 KLF6 ZBTB10 CRP PDP1 BAD HNRNPL EEF1D AHNAK SERPINA1 SCAF4 ANXA6 LMNB1 CRY1 UBE2G2
GAS2 ADSS2 SEMA6A GAL FGL2 ASCL1 CD93 MEX3D ISG15 USP32P2 PCCB MAGT1 KIF3B CTSH SELL ATP8B1 PRPF39 HCRTR1 KLK6 PRR11 SCRIB HSD17B2 RBBP5 CTH EIF2S3
DLK1 WASF1 DIMT1 C4BPB AKIRIN1 UGT2B28 VPS72 YBX3 TYRP1 HOMER1 SPINK2 ZNF721 SLC38A4 MSL2 FBXO11 ZNF468 F3 ADGRG6 MBL2 NKX3-1 H1-0 FERMT2 HMGB3 CD164 TFF3
UBXN7 PLP1 CNN3 ZNF518A HNRNPA0 ANXA3 OGN SCAMP1 ARG1 TAF1D NNMT MFAP5 SSR3 ETFB C1orf115 SLC2A10 DEFB1 MOCOS HERC5 PRPF4 MYL9 USP3 PGR GOLM1 MAP7
CAPN6 ZNF160 COPA NAALAD2 FGG SIDT2 GOLGA8A YIPF5 REV3L DUSP6 APOC3 ESRP1 PANX1 HOXC6 MEG3 HIPK3 PSAT1 VCPKMT SCNN1A CRIP2 ABLIM1 DTWD1 POLE2 FAM169A PDIA3
PLK2 ARHGAP29 PPP2R5E PLA2G2A DYNC1H1 GTF2H3 APH1A JAM3 MDM2 FBXW7 SLC39A4 ARHGAP32 ABHD18 VANGL1 MCL1 ATXN3 AZIN1 UNG MRPL36 NUDT15 ENPP4 KIF2A MPPED2 SLCO1B3 STAG1
BNIP1 CYP3A4 MDM4 GALNT6 PPBP AGPS ZMAT3 FNBP1L ZKSCAN1 SMU1 ABCA12 NRIP3 PLCL1 F9 TRIM8 SOX11 LPP PKP2 CHST15 U2AF1 HNRNPA1 DDX21 NOLC1 AOX1 GLTP

Decreased expression (249):
TGFBI, CEACAM6, PCNA, ZNF589, JAG1, TM4SF1, ROBO1, S100A8, IL17RB, GPNMB, ST6GALNAC2, RIN2, CSGALNACT1, TFPI, NFKBIE, GNG11, TPSAB1, CYP1B1, SELENBP1, PPP1R3C, PLAU, STC1, IKBKE, GALC, SLC16A4,
CD38, SPRR1B, KRT6A, TFPI2, MNAT1, REG1A, LYPD1, CSTA, PKP1, AQP3, SFN, SPRR3, CEACAM7, KRT6B, KRT13, CPB1, RPS4Y1, S100A2, STAP2, KAT2B, MDFIC, CFD, FEZ1, CEBPA, GYPC,
MEIS2, SPRR1A, FXYD3, CCL18, ASPH, CTSK, ABHD4, GPX2, AKR1C3, SLC16A2, P3H2, JCHAIN, AKR1B1, TOB1, CXCL5, CSRP1, DCK, ALDH3A1, FGFR3, BHLHE41, MMP9, UPK1B, MAF, ADH1B, CCR5,
KCNJ16, CTSC, COMT, SERPINE2, DNPH1, VEGFA, PLXNB2, TP63, MET, COQ8A, IL7R, FKBP11, CITED2, COL6A3, HOPX, TLCD3A, LCP1, MCOLN1, POSTN, PRF1, PARM1, KRT16, HBD, KLRK1, GZMK,
IDO1, GRB7, TDP2, ADAMTS1, PDGFC, ACOT13, ADAMDEC1, PIK3IP1, KRT5, CPA3, PTPRN2, SRGN, COL1A2, DRC9, KRT15, CADM1, HMGN3, CYP4B1, LYPD3, TSPAN1, S100A9, LDOC1, MT1F, DKK3, TMEM106B,
SEMA3C, RNASE1, BICC1, CCL13, CD44, FOXF2, FRZB, ATP10B, NEDD4, ASXL2, PKM, CHGB, RNF6, PLCB1, NR2F1, PDE4DIP, RASGRP1, HAT1, SIK1, SERPINB2, SMAD3, RNF43, CD40, AGR2, CD209,
PGAP3, PLA2G7, ALAS2, RAB9A, LXN, MT1G, BASP1, GSDME, COL6A1, IL10RA, CRELD2, ALDH5A1, SEL1L3, ADIRF, ACP5, SMOX, CD320, ABCC3, MYBL1, CES1, HTRA1, AUTS2, BTG2, LHFPL2, PLTP,
PDIA4, ZMIZ1, SPRR2B, ETHE1, GPX3, SYNE1, GZMA, ARHGEF10L, ELL2, UCHL1, KCNJ2, HCRT, TSPAN4, HS3ST2, FGFBP1, MAOA, KRT81, SCGB1A1, PERP, GALNT1, ENGASE, DOCK4, CHMP6, SLAMF8, QSOX1,
LPXN, G6PD, SLC1A3, PON2, MT2A, LTBP1, SLC7A8, ADARB1, VEGFC, GTF2IRD1, HMGA1, ATP5IF1, PPP3CA, MLF1, ARNT2, AKR1C1, TAPBP, ANXA4, LAPTM4B, KMO, PDGFRA, CD8A, BAMBI, CDH17, DPM3,
ALOX15B, CDK19, OBSL1, AKR1C2, DMBT1, DOK5, ACKR1, SPINK5, RBM47, AHSP, RGS20, UBE2J1, SOD3, KRT17, DAXX, CTSW, BPGM, APBA2, GSPT2, DUSP2, AQP1, KLRB1, SNAI2, DHRS3
